Set: 18β-Glycyrrhetinic acid_HT-29
Species: Homo sapiens
Database: Harmonizome dataset Tahoe Therapeutics Tahoe 100M Perturbation Atlas
Description: 18β-Glycyrrhetinic acid perturbation in HT-29 cell line (Tahoe Therapeutics)
Set type: drug perturbation
Association: gene-drug perturbation associations by differential expression of gene following drug perturbation
Measurement: gene expression by RNA-seq

Increased expression (100):
NDRG1, RPL23, LMO7, FTL, LYZ, B2M, POTEF, VEGFA, PABPC1, FTH1, LDHA, SLC2A1, RPL18, TMSB10, SERPINA1, LOC102724023, SMAD3, CTBP2, KRT18, PICALM, PKM, CSDE1, RPS3, IGF2BP2, ENO1,
TNFRSF21, RPS6, TPI1, FOSB, MAL2, DST, TJP1, AREG, CLDN4, TES, YWHAZ, ATXN1, PDE4D, ST3GAL1, HSP90AB1, EPS8, PTPRK, MBNL1, PDLIM5, AKAP13, P4HA1, NPM1, GCNT3, RPS12, LRCH1,
TBC1D8, PCBP2, TRIB1, BCL2L1, RPS19, ZFP36, IGF2BP3, P4HB, B4GALT5, FAT1, TXNIP, PRRC2C, KIF5B, FOS, DSPP, HLA-A, TAGLN2, PITPNC1, ABHD2, ANKRD12, PPP1R15A, HIVEP2, PLK2, LIMA1, CTNNA1,
TCF7L2, NTN4, SPTBN1, MSN, UTRN, AKAP9, TAX1BP1, ESRP1, TMEM65, HSPD1, CLTC, PGCKA1, EPCAM, FAM13A, ETV6, GCLC, RPL12, ABTB2, RACK1, ESYT2, MACC1, GOLGA4, USP9X, ITPRID2, CSNK1A1

Decreased expression (100):
TPT1 ITPKC GAPDH ACTN4 RPLP1 HSP90B1 KRT20 ACTG1 AGAP1 RPL35A TNFRSF10B SLC45A4 SDC4 VCL NECTIN2 TAF15 RPS13 ZMYND8 FRY RPL13A MKI67 ASNS SAMD12 RPL38 RABGEF1
RAD21 RPL34 HMGB1 AHNAK TM9SF3 RAB1A S100A6 SQSTM1 HSPA5 MMP7 NIBAN2 NPC1 PNRC1 ADARB1 P4HA2 HNRNPA2B1 IL6ST SEMA4B POLR2A S100A10 MYH14 EZR RHEB C6orf132 FUS
N4BP2L2 GNGT1 TM4SF1 SIPA1L3 TRAPPC9 AGR2 ARFGEF2 RPL36A NAMPT LGALS4 ACACA STAT3 KDM4B FOXO3 RPS29 RBM39 FBXO32 UBE2B RALY TRIM56 PARP4 MUC13 ERN1 PRELID2 CYRIB
IFRD1 ATAD2 DENND5B SPRED2 DENND1A KIAA1958 TFRC RPS15 TRPM7 NPR2 GNAS VDAC1 CD55 PLEC TRA2A IGF2 CRYBG1 GNAQ MYO1D RPS16 RPL27A PABPC4 LSR RPS24 WDR45B
